CPC011 VCAP 24H-vincristine-10.0
Homo sapiens, Enrichr library LINCS L1000 Chem Pert

Set type: genes differentially expressed after treatment with a drug or compound
Resource: https://clue.io/

Up-regulated or higher (92):
- ACOT13 (acyl-CoA thioesterase 13)
- ADGRB3 (adhesion G protein-coupled receptor B3)
- ADRB3 (adrenoceptor beta 3)
- ANKRD2 (ankyrin repeat domain 2)
- ANKRD27 (ankyrin repeat domain 27)
- ANKRD36BP2 (ankyrin repeat domain 36B pseudogene 2)
- AP3D1 (adaptor related protein complex 3 subunit delta 1)
- AP4S1 (adaptor related protein complex 4 subunit sigma 1)
- APAF1 (apoptotic peptidase activating factor 1)
- ARHGAP25 (Rho GTPase activating protein 25)
- ARHGDIB (Rho GDP dissociation inhibitor beta)
- ARHGEF10 (Rho guanine nucleotide exchange factor 10)
- ARHGEF40 (Rho guanine nucleotide exchange factor 40)
- ARID3B (AT-rich interaction domain 3B)
- ARMC8 (armadillo repeat containing 8)
- ASB1 (ankyrin repeat and SOCS box containing 1)
- ASMT (acetylserotonin O-methyltransferase)
- ATM (ATM serine/threonine kinase)
- ATP2B1 (ATPase plasma membrane Ca2+ transporting 1)
- ATP5MJ (ATP synthase membrane subunit j)
- ATP6AP2 (ATPase H+ transporting accessory protein 2)
- BAD (BCL2 associated agonist of cell death)
- BOP1 (BOP1 ribosomal biogenesis factor)
- BRD4 (bromodomain containing 4)
- BTN3A1 (butyrophilin subfamily 3 member A1)
- C2CD2 (C2 calcium dependent domain containing 2)
- CASP10 (caspase 10)
- CCL18 (C-C motif chemokine ligand 18)
- CD47 (CD47 molecule)
- CD6 (CD6 molecule)
- CD84 (CD84 molecule)
- CD86 (CD86 molecule)
- CDH18 (cadherin 18)
- CDKL5 (cyclin dependent kinase like 5)
- CHIC2 (cysteine rich hydrophobic domain 2)
- CIAO3 (cytosolic iron-sulfur assembly component 3)
- CIC (capicua transcriptional repressor)
- CLDN9 (claudin 9)
- CNTLN (centlein)
- COL5A1 (collagen type V alpha 1 chain)
- CYP2D6 (cytochrome P450 family 2 subfamily D member 6 (gene/pseudogene))
- DAXX (death domain associated protein)
- DEGS1 (delta 4-desaturase, sphingolipid 1)
- EFCAB11 (EF-hand calcium binding domain 11)
- EGFR (epidermal growth factor receptor)
- EIF4ENIF1 (eukaryotic translation initiation factor 4E nuclear import factor 1)
- EIF4G1 (eukaryotic translation initiation factor 4 gamma 1)
- EIF5A (eukaryotic translation initiation factor 5A)
- ELMO1 (engulfment and cell motility 1)
- EPAS1 (endothelial PAS domain protein 1)
- FBXL6 (F-box and leucine rich repeat protein 6)
- FERMT2 (FERM domain containing kindlin 2)
- FGF18 (fibroblast growth factor 18)
- FRAT1 (FRAT regulator of Wnt signaling pathway 1)
- FRAT2 (FRAT regulator of Wnt signaling pathway 2)
- FUBP1 (far upstream element binding protein 1)
- GFI1B (growth factor independent 1B transcriptional repressor)
- GK (glycerol kinase)
- GPATCH3 (G-patch domain containing 3)
- GPLD1 (glycosylphosphatidylinositol specific phospholipase D1)
- GPR25 (G protein-coupled receptor 25)
- GRK3 (G protein-coupled receptor kinase 3)
- GTF2A1 (general transcription factor IIA subunit 1)
- GUCA2B (guanylate cyclase activator 2B)
- H2AC8 (H2A clustered histone 8)
- H2BC5 (H2B clustered histone 5)
- HROB (homologous recombination factor with OB-fold)
- ITGB5 (integrin subunit beta 5)
- JPT2 (Jupiter microtubule associated homolog 2)
- KIFBP (kinesin family binding protein)
- LAGE3 (L antigen family member 3)
- LDB3 (LIM domain binding 3)
- MAPKAPK5 (MAPK activated protein kinase 5)
- NTRK2 (neurotrophic receptor tyrosine kinase 2)
- OXA1L (OXA1L mitochondrial inner membrane insertase)
- OXCT1 (3-oxoacid CoA-transferase 1)
- PDE4DIP (phosphodiesterase 4D interacting protein)
- PHGDH (phosphoglycerate dehydrogenase)
- PRUNE1 (prune exopolyphosphatase 1)
- PSME2 (proteasome activator subunit 2)
- RETREG2 (reticulophagy regulator family member 2)
- RNMT (RNA guanine-7 methyltransferase)
- RPN1 (ribophorin I)
- SBSPON (somatomedin B and thrombospondin type 1 domain containing)
- SKIC2 (SKI2 subunit of superkiller complex)
- STAT5B (signal transducer and activator of transcription 5B)
- TIMM17B (translocase of inner mitochondrial membrane 17B)
- WASF3 (WASP family member 3)
- YJU2 (YJU2 splicing factor homolog)
- ZC2HC1C (zinc finger C2HC-type containing 1C)
- ZNF512B (zinc finger protein 512B)
- ZNF586 (zinc finger protein 586)

Down-regulated or lower (32):
- RFC5 (replication factor C subunit 5)
- NR0B2 (nuclear receptor subfamily 0 group B member 2)
- ID4 (inhibitor of DNA binding 4)
- BMAL1 (basic helix-loop-helix ARNT like 1)
- FLAD1 (flavin adenine dinucleotide synthetase 1)
- AKAP9 (A-kinase anchoring protein 9)
- ATP2C1 (ATPase secretory pathway Ca2+ transporting 1)
- JMJD7 (jumonji domain containing 7)
- PIP4K2C (phosphatidylinositol-5-phosphate 4-kinase type 2 gamma)
- NR0B1 (nuclear receptor subfamily 0 group B member 1)
- IPO7 (importin 7)
- NPAS2 (neuronal PAS domain protein 2)
- TMEM106C (transmembrane protein 106C)
- ZNF83 (zinc finger protein 83)
- KCND2 (potassium voltage-gated channel subfamily D member 2)
- CASKIN2 (CASK interacting protein 2)
- ZWINT (ZW10 interacting kinetochore protein)
- CPNE6 (copine 6)
- TMEM231 (transmembrane protein 231)
- DNASE2 (deoxyribonuclease 2, lysosomal)
- NRXN3 (neurexin 3)
- MAPRE3 (microtubule associated protein RP/EB family member 3)
- LIPT1 (lipoyltransferase 1)
- NAV2 (neuron navigator 2)
- BMP8A (bone morphogenetic protein 8a)
- TAF6 (TATA-box binding protein associated factor 6)
- IKBKE (inhibitor of nuclear factor kappa B kinase subunit epsilon)
- SMNDC1 (survival motor neuron domain containing 1)
- AKTIP (AKT interacting protein)
- RPAP1 (RNA polymerase II associated protein 1)
- ZNF821 (zinc finger protein 821)
- NFIB (nuclear factor I B)
